Gene set: cefixime-1310
Species: Homo sapiens
Database: Harmonizome dataset CMAP Signatures of Differentially Expressed Genes for Small Molecules
Set type: small molecule perturbation
Association: gene-small molecule associations by differential expression of gene following small molecule perturbation
Measurement: gene expression by microarray

Increased expression (99):
- ZMYND8 (zinc finger MYND-type containing 8)
- LRCH4 (leucine rich repeats and calponin homology domain containing 4)
- IQCC (IQ motif containing C)
- GFOD2 (Gfo/Idh/MocA-like oxidoreductase domain containing 2)
- CBX4 (chromobox 4)
- MRTFA (myocardin related transcription factor A)
- PPARD (peroxisome proliferator activated receptor delta)
- TPMT (thiopurine S-methyltransferase)
- WHR1 (winged helix repair factor 1)
- TAF15 (TATA-box binding protein associated factor 15)
- ADCY3 (adenylate cyclase 3)
- PLA2G7 (phospholipase A2 group VII)
- CYRIA (CYFIP related Rac1 interactor A)
- ZDHHC24 (zDHHC palmitoyltransferase 24)
- NF1 (neurofibromin 1)
- ZNF337 (zinc finger protein 337)
- HNRNPL (heterogeneous nuclear ribonucleoprotein L)
- VCPIP1 (valosin containing protein interacting protein 1)
- PCGF2 (polycomb group ring finger 2)
- ELAVL3 (ELAV like RNA binding protein 3)
- SEL1L (SEL1L adaptor subunit of SYVN1 ubiquitin ligase)
- PPP3R1 (protein phosphatase 3 regulatory subunit B, alpha)
- TSPAN13 (tetraspanin 13)
- LIMD2 (LIM domain containing 2)
- BAHCC1 (BAH domain and coiled-coil containing 1)
- C1orf56 (chromosome 1 open reading frame 56)
- MBD4 (methyl-CpG binding domain 4, DNA glycosylase)
- LTB4R (leukotriene B4 receptor)
- MON2 (MON2 regulator of endosome-to-Golgi trafficking)
- ACOX2 (acyl-CoA oxidase 2)
- CCNT1 (cyclin T1)
- TCF3 (transcription factor 3)
- REL (REL proto-oncogene, NF-kB subunit)
- NMT1 (N-myristoyltransferase 1)
- SSH3 (slingshot protein phosphatase 3)
- TIMELESS (timeless circadian regulator)
- MAPK1IP1L (mitogen-activated protein kinase 1 interacting protein 1 like)
- ANKRD26 (ankyrin repeat domain 26)
- SETD6 (SET domain containing 6, protein lysine methyltransferase)
- TRAIP (TRAF interacting protein)
- RECQL5 (RecQ like helicase 5)
- NUP54 (nucleoporin 54)
- LZTR1 (leucine zipper like post translational regulator 1)
- CEBPD (CCAAT enhancer binding protein delta)
- PER1 (period circadian regulator 1)
- LMNB1 (lamin B1)
- FAM168A (family with sequence similarity 168 member A)
- SIPA1L3 (signal induced proliferation associated 1 like 3)
- KCNS1 (potassium voltage-gated channel modifier subfamily S member 1)
- ANKRD12 (ankyrin repeat domain 12)
- SRC (SRC proto-oncogene, non-receptor tyrosine kinase)
- ZNF783 (zinc finger protein 783)
- NUFIP1 (nuclear FMR1 interacting protein 1)
- IDS (iduronate 2-sulfatase)
- TBC1D4 (TBC1 domain family member 4)
- CCZ1B (CCZ1B vacuolar protein trafficking and biogenesis associated)
- SOX4 (SRY-box transcription factor 4)
- USP5 (ubiquitin specific peptidase 5)
- SCAPER (S-phase cyclin A associated protein in the ER)
- DMXL2 (Dmx like 2)
- ABAT (4-aminobutyrate aminotransferase)
- SYNJ2 (synaptojanin 2)
- NSUN6 (NOP2/Sun RNA methyltransferase 6)
- LY6E (lymphocyte antigen 6 family member E)
- EXOC7 (exocyst complex component 7)
- SF3B3 (splicing factor 3b subunit 3)
- SLC8B1 (solute carrier family 8 member B1)
- INO80D (INO80 complex subunit D)
- E2F4 (E2F transcription factor 4)
- CTNNA1 (catenin alpha 1)
- SMG1 (SMG1 nonsense mediated mRNA decay associated PI3K related kinase)
- HCFC1R1 (host cell factor C1 regulator 1)
- TXNL4A (thioredoxin like 4A)
- DHX29 (DExH-box helicase 29)
- LDB1 (LIM domain binding 1)
- TRIM68 (tripartite motif containing 68)
- H2BC10 (H2B clustered histone 10)
- PRAF2 (PRA1 domain family member 2)
- TRIM36 (tripartite motif containing 36)
- TEDC2 (tubulin epsilon and delta complex 2)
- KIF3C (kinesin family member 3C)
- IVL (involucrin)
- PPP6R2 (protein phosphatase 6 regulatory subunit 2)
- UST (uronyl 2-sulfotransferase)
- TCOF1 (treacle ribosome biogenesis factor 1)
- INF2 (inverted formin 2)
- PDPR (pyruvate dehydrogenase phosphatase regulatory subunit)
- VPS13D (vacuolar protein sorting 13 homolog D)
- TDRD3 (tudor domain containing 3)
- CTSZ (cathepsin Z)
- PBXIP1 (PBX homeobox interacting protein 1)
- PARG (poly(ADP-ribose) glycohydrolase)
- ARHGAP44 (Rho GTPase activating protein 44)
- ATOSB (atos homolog B)
- PRR4 (proline rich 4)
- HMGN5 (high mobility group nucleosome binding domain 5)
- MTA1 (metastasis associated 1)
- TAB1 (TGF-beta activated kinase 1 (MAP3K7) binding protein 1)
- MAP4 (microtubule associated protein 4)

Decreased expression (97):
- CHRNA5 (cholinergic receptor nicotinic alpha 5 subunit)
- RAB23 (RAB23, member RAS oncogene family)
- RHOC (ras homolog family member C)
- MYBL1 (MYB proto-oncogene like 1)
- MINDY3 (MINDY lysine 48 deubiquitinase 3)
- METTL25B (methyltransferase like 25B)
- RGP1 (RGP1 partner of RAB6A GEF complex)
- PTPN4 (protein tyrosine phosphatase non-receptor type 4)
- MICAL3 (microtubule associated monooxygenase, calponin and LIM domain containing 3)
- ABHD17B (abhydrolase domain containing 17B, depalmitoylase)
- GBF1 (golgi brefeldin A resistant guanine nucleotide exchange factor 1)
- ZNF34 (zinc finger protein 34)
- BRIP1 (BRCA1 interacting DNA helicase 1)
- MAGEB2 (MAGE family member B2)
- FAM222B (family with sequence similarity 222 member B)
- ANKFY1 (ankyrin repeat and FYVE domain containing 1)
- TBC1D17 (TBC1 domain family member 17)
- NHEJ1 (non-homologous end joining factor 1)
- TMBIM1 (transmembrane BAX inhibitor motif containing 1)
- ACP6 (acid phosphatase 6, lysophosphatidic)
- TCTN2 (tectonic family member 2)
- APOBEC3C (apolipoprotein B mRNA editing enzyme catalytic subunit 3C)
- MYL5 (myosin light chain 5)
- GRWD1 (glutamate rich WD repeat containing 1)
- C8orf44 (chromosome 8 putative open reading frame 44)
- COMMD9 (COMM domain containing 9)
- LRRK1 (leucine rich repeat kinase 1)
- ARHGEF3 (Rho guanine nucleotide exchange factor 3)
- DPY19L2P2 (DPY19L2 pseudogene 2)
- PITPNM1 (phosphatidylinositol transfer protein membrane associated 1)
- WT1-AS (WT1 antisense RNA)
- ERCC2 (ERCC excision repair 2, TFIIH core complex helicase subunit)
- TMEM115 (transmembrane protein 115)
- POLR1F (RNA polymerase I subunit F)
- MANEA (mannosidase endo-alpha)
- ITGA2 (integrin subunit alpha 2)
- IMPDH1 (inosine monophosphate dehydrogenase 1)
- LINC00597 (long independently transcribed non-coding RNA 597)
- PSKH1 (protein serine kinase H1)
- BPI (bactericidal permeability increasing protein)
- NPFFR1 (neuropeptide FF receptor 1)
- TXNL4B (thioredoxin like 4B)
- RRAS (RAS related)
- SLITRK5 (SLIT and NTRK like family member 5)
- THBS3 (thrombospondin 3)
- GTF2H4 (general transcription factor IIH subunit 4)
- UGGT1 (UDP-glucose glycoprotein glucosyltransferase 1)
- SNRPN (small nuclear ribonucleoprotein polypeptide N)
- NR1H3 (nuclear receptor subfamily 1 group H member 3)
- TNNT1 (troponin T1, slow skeletal type)
- NSD1 (nuclear receptor binding SET domain protein 1)
- ABCA11P (ATP binding cassette subfamily A member 11, pseudogene)
- ZC3H3 (zinc finger CCCH-type containing 3)
- GTPBP3 (GTP binding protein 3, mitochondrial)
- DYNC2H1 (dynein cytoplasmic 2 heavy chain 1)
- NCBP3 (nuclear cap binding subunit 3)
- DNAJC1 (DnaJ heat shock protein family (Hsp40) member C1)
- TSPOAP1 (TSPO associated protein 1)
- LIG4 (DNA ligase 4)
- MAFG (MAF bZIP transcription factor G)
- HERC6 (HECT and RLD domain containing E3 ubiquitin protein ligase family member 6)
- CEP131 (centrosomal protein 131)
- ANXA3 (annexin A3)
- ZBTB3 (zinc finger and BTB domain containing 3)
- ACTR3B (actin related protein 3B)
- BTBD18 (BTB domain containing 18)
- SALL2 (spalt like transcription factor 2)
- MOGS (mannosyl-oligosaccharide glucosidase)
- TRAPPC13 (trafficking protein particle complex subunit 13)
- AAMP (angio associated migratory cell protein)
- RNF122 (ring finger protein 122)
- TNFRSF12A (TNF receptor superfamily member 12A)
- GALNT6 (polypeptide N-acetylgalactosaminyltransferase 6)
- SPRYD7 (SPRY domain containing 7)
- POMGNT1 (protein O-linked mannose N-acetylglucosaminyltransferase 1 (beta 1,2-))
- AMIGO2 (adhesion molecule with Ig like domain 2)
- SIRAL2 (SIR2 antiphage like 2)
- TUBA3C (tubulin alpha 3c)
- GATC (glutamyl-tRNA amidotransferase subunit C)
- TM9SF4 (transmembrane 9 superfamily member 4)
- ASB6 (ankyrin repeat and SOCS box containing 6)
- APOC2 (apolipoprotein C2)
- TRIM25 (tripartite motif containing 25)
- IFT81 (intraflagellar transport 81)
- TTC4 (tetratricopeptide repeat domain 4)
- ZBTB6 (zinc finger and BTB domain containing 6)
- PMM1 (phosphomannomutase 1)
- ODF2 (outer dense fiber of sperm tails 2)
- FKBP9 (FKBP prolyl isomerase 9)
- RHBDF2 (rhomboid 5 homolog 2)
- TMEM62 (transmembrane protein 62)
- PYCR1 (pyrroline-5-carboxylate reductase 1)
- TGM5 (transglutaminase 5)
- SNHG20 (small nucleolar RNA host gene 20)
- ANXA2P2 (annexin A2 pseudogene 2)
- BAHD1 (bromo adjacent homology domain containing 1)
- GEMIN8 (gem nuclear organelle associated protein 8)
